Gene set: CPC013 HA1E 6H-s1130-10.0
Species: Homo sapiens
Database: Enrichr library LINCS L1000 Chem Pert
Set type: genes differentially expressed after treatment with a drug or compound
Resource: https://clue.io/

Up-regulated or higher (92):
- ABCA1 (ATP binding cassette subfamily A member 1)
- ADRA1A (adrenoceptor alpha 1A)
- AMDHD2 (amidohydrolase domain containing 2)
- APOE (apolipoprotein E)
- AQP1 (aquaporin 1 (Colton blood group))
- ARHGAP19 (Rho GTPase activating protein 19)
- ARHGAP22 (Rho GTPase activating protein 22)
- ARID1A (AT-rich interaction domain 1A)
- ARID5B (AT-rich interaction domain 5B)
- ARIH1 (ariadne RBR E3 ubiquitin protein ligase 1)
- ATP2B2 (ATPase plasma membrane Ca2+ transporting 2)
- ATP5F1D (ATP synthase F1 subunit delta)
- ATP6V0A2 (ATPase H+ transporting V0 subunit a2)
- BMP10 (bone morphogenetic protein 10)
- C11orf71 (chromosome 11 open reading frame 71)
- C1QA (complement C1q A chain)
- CALM1 (calmodulin 1)
- CALU (calumenin)
- CAT (catalase)
- CBLL1 (Cbl proto-oncogene like 1)
- CCL25 (C-C motif chemokine ligand 25)
- COCH (cochlin)
- CTBP2 (C-terminal binding protein 2)
- CYCS (cytochrome c, somatic)
- CYP51A1 (cytochrome P450 family 51 subfamily A member 1)
- DIMT1 (DIM1 rRNA methyltransferase and ribosome maturation factor)
- DMWD (DM1 locus, WD repeat containing)
- DTNA (dystrobrevin alpha)
- EFCAB11 (EF-hand calcium binding domain 11)
- EHD2 (EH domain containing 2)
- ELAC2 (elaC ribonuclease Z 2)
- EPAS1 (endothelial PAS domain protein 1)
- EPS15 (epidermal growth factor receptor pathway substrate 15)
- ERG (ETS transcription factor ERG)
- ESR1 (estrogen receptor 1)
- EXT1 (exostosin glycosyltransferase 1)
- FBXL12 (F-box and leucine rich repeat protein 12)
- FGF14 (fibroblast growth factor 14)
- FLJ42627 (uncharacterized LOC645644)
- FSCN1 (fascin actin-bundling protein 1)
- GATA2 (GATA binding protein 2)
- GNL2 (G protein nucleolar 2)
- GPATCH1 (G-patch domain containing 1)
- GRN (granulin precursor)
- HAVCR1 (hepatitis A virus cellular receptor 1)
- HDGFL3 (HDGF like 3)
- HIC2 (HIC ZBTB transcriptional repressor 2)
- HIGD1B (HIG1 hypoxia inducible domain family member 1B)
- HSPG2 (heparan sulfate proteoglycan 2)
- HUNK (hormonally up-regulated Neu-associated kinase)
- HUS1 (HUS1 checkpoint clamp component)
- IFT81 (intraflagellar transport 81)
- IL16 (interleukin 16)
- INHBE (inhibin subunit beta E)
- ITCH (itchy E3 ubiquitin protein ligase)
- ITGA2B (integrin subunit alpha 2b)
- KCND3 (potassium voltage-gated channel subfamily D member 3)
- KIF5C (kinesin family member 5C)
- LIMK1 (LIM domain kinase 1)
- LOXL2 (lysyl oxidase like 2)
- LSM14A (LSM14A mRNA processing body assembly factor)
- MAPRE3 (microtubule associated protein RP/EB family member 3)
- MARS1 (methionyl-tRNA synthetase 1)
- MS4A12 (membrane spanning 4-domains A12)
- NOX4 (NADPH oxidase 4)
- NPC1 (NPC intracellular cholesterol transporter 1)
- NPHP4 (nephrocystin 4)
- NPTN (neuroplastin)
- NPTX1 (neuronal pentraxin 1)
- NPY (neuropeptide Y)
- PATJ (PATJ crumbs cell polarity complex component)
- PAX4 (paired box 4)
- PAX8 (paired box 8)
- PDE4DIP (phosphodiesterase 4D interacting protein)
- PKP3 (plakophilin 3)
- PLCE1 (phospholipase C epsilon 1)
- POU3F1 (POU class 3 homeobox 1)
- PREPL (prolyl endopeptidase like)
- QKI (QKI, KH domain containing RNA binding)
- RBFOX1 (RNA binding fox-1 homolog 1)
- RHOV (ras homolog family member V)
- SPDL1 (spindle apparatus coiled-coil protein 1)
- SYK (spleen associated tyrosine kinase)
- TCP11L1 (t-complex 11 like 1)
- TLCD3A (TLC domain containing 3A)
- TM4SF1 (transmembrane 4 L six family member 1)
- TMCO1 (transmembrane and coiled-coil domains 1)
- TRPM3 (transient receptor potential cation channel subfamily M member 3)
- UBQLN2 (ubiquilin 2)
- UBR7 (ubiquitin protein ligase E3 component n-recognin 7)
- WASHC3 (WASH complex subunit 3)
- WFDC8 (WAP four-disulfide core domain 8)

Down-regulated or lower (63):
AFM, AGXT, AKAP1, AMT, AP1M2, APOC4, ARMH3, ARPC2, ASB1, ASGR2, ATF7IP, ATN1, ATP2A3, ATP6V0C, ATXN7L1, BABAM2, BORA, BRCA2, CACNB1, CBLB, CD7, CETN3, CHEK2, CLPP, CYP4B1,
DAXX, DDR2, DDX3X, DKK3, EGFR, ERG, EVA1B, FAM120A, FUBP1, GABRR2, GALR2, GATA3, HADHB, HIKESHI, HNRNPH2, HROB, HSPH1, KDELR2, LYRM1, MAP1LC3B, MAPKAPK2, MELK, NGRN, NUS1P3, OR10J1,
RAB27A, RECK, RNH1, RPN1, RTN2, SKP1, TJP1, UBE2J1, ZNF783, ZNF79, ZNF862, ZNHIT2, ZNHIT6
